FAM43A
Homo sapiens, CM4AI KOLF21J CRISPRi Gene Perturbation Atlas, Harmonizome

Up-regulated genes (213):
AANAT, ACAN, ACAT2, ACSM4, ADAD2, ADGRG1, ADGRL4, AKNAD1, ALDH3B2, ALX4, APOBR, AREG, ARRB2, ASIC3, ATP1A3, BOC, BSPH1, BTNL3, C16orf78, CCDC198, CCDC33, CCDC42, CCIN, CCNB3, CD59,
CFAP276, CFAP47, CFAP97D2, CFHR4, CFHR5, CHIT1, CHRM1, CHRNB2, CLDN22, CLEC2A, CLEC3A, COL25A1, COL7A1, COX7A2L, COX7B2, CPN2, CRB1, CRYBA1, CSAG1, CXCL12, DAND5, DBH, DCAF8L2, DDX23, DEPDC5,
DHCR7, DNAAF9, DNAH8, ELOVL1, ELOVL3, ERAP2, EZHIP, F13B, FABP9, FAIM2, FBLN7, FGF16, FGL2, FKBP1C, FLI1, FNDC9, FOLR2, FOSB, FSCN2, FXYD2, GFI1, GJA3, GJB1, GJD2, GNA15,
GNGT2, GPRC5D, GRAP2, GRAPL, GRIA2, GRXCR2, GSC2, H2AC8, H3-5, HEPACAM, HMX3, ICAM5, IFIT1B, IFNAR1, IFT81, IGBP1, IGFL2, IL22RA2, INHBB, IP6K3, IRF4, ITGB7, KCNK18, KCNRG, KCNS1,
KCNU1, KIF4B, KLK12, KPNA4, KRT222, KRT86, LHPP, LIX1, LOXL4, LRRC56, LY6K, LY86, MAP1A, MAP3K19, MARS2, MCHR2, MEA1, MEIG1, MEPE, MMP13, MORN5, MPL, MS4A18, MS4A6E, MUC13,
NMBR, NOTUM, NPFFR1, NR0B1, NRARP, NTRK2, OLFM4, OPALIN, OR52E6, OSTN, OTC, P2RY13, PADI6, PCBP1, PCDHGA3, PFN4, PGA5, PLA2G2C, PLIN1, POU4F1, PPP1R3A, PROX2, PSMA2, PTGDR, PTPN20,
QRICH2, R3HDML, REELD1, RFX5, RNASE6, RS1, RTP1, S100Z, SCN10A, SCN2B, SCNN1B, SCNN1G, SERPINA10, SGCA, SH2D7, SHISAL2A, SLA2, SLC25A41, SLC28A1, SLC6A13, SLC6A4, SOS2, SP7, SPDYE6, SPDYE9,
SPI1, SPINK5, SPON2, SRGN, SSTR5, STAP1, STING1, STX11, SULT2A1, TAS1R1, TBX5, TCEA2, TCEA3, TDRP, TERB2, TGM6, TM2D2, TMEM119, TMEM132C, TMEM208, TMEM215, TMEM229A, TOMM20L, TRIM50, TRPV5,
TSPAN1, TUBD1, UBXN11, USP1, USP50, UXT, VAX2, VNN2, WFDC11, ZNF415, ZNF503, ZNF708, ZSCAN23
